CPC014 MCF7 24H-BRD-A77467113-10.0
Homo sapiens, Enrichr library LINCS L1000 Chem Pert

Set type: genes differentially expressed after treatment with a drug or compound
Resource: https://clue.io/

Up-regulated or higher (72):
- AASS (aminoadipate-semialdehyde synthase)
- ABCA1 (ATP binding cassette subfamily A member 1)
- ACTG1 (actin gamma 1)
- ADH5 (alcohol dehydrogenase 5 (class III), chi polypeptide)
- ADRA1A (adrenoceptor alpha 1A)
- ALDOB (aldolase, fructose-bisphosphate B)
- AMZ2 (archaelysin family metallopeptidase 2)
- ANKRD12 (ankyrin repeat domain 12)
- ARF6 (ARF GTPase 6)
- ARHGAP19 (Rho GTPase activating protein 19)
- ARHGAP25 (Rho GTPase activating protein 25)
- ASB4 (ankyrin repeat and SOCS box containing 4)
- ATP6V1E1 (ATPase H+ transporting V1 subunit E1)
- BBS4 (Bardet-Biedl syndrome 4)
- BNC2 (basonuclin zinc finger protein 2)
- BRWD1 (bromodomain and WD repeat domain containing 1)
- CAPZA2 (capping actin protein of muscle Z-line subunit alpha 2)
- CAV2 (caveolin 2)
- CCL25 (C-C motif chemokine ligand 25)
- CD81 (CD81 molecule)
- CDC40 (cell division cycle 40)
- CDHR1 (cadherin related family member 1)
- CEP68 (centrosomal protein 68)
- CEP72 (centrosomal protein 72)
- CLN3 (CLN3 lysosomal/endosomal transmembrane protein, battenin)
- CLU (clusterin)
- COL1A1 (collagen type I alpha 1 chain)
- CREB1 (cAMP responsive element binding protein 1)
- DDX18 (DEAD-box helicase 18)
- DICER1 (dicer 1, ribonuclease III)
- DNAI2 (dynein axonemal intermediate chain 2)
- DPT (dermatopontin)
- DSG2 (desmoglein 2)
- ENDOU (endonuclease, poly(U) specific)
- ENSA (endosulfine alpha)
- EP300 (EP300 lysine acetyltransferase)
- ERGIC3 (ERGIC and golgi 3)
- ERLIN1 (ER lipid raft associated 1)
- ESR1 (estrogen receptor 1)
- FAM149B1 (family with sequence similarity 149 member B1)
- FBXL12 (F-box and leucine rich repeat protein 12)
- GABRB3 (gamma-aminobutyric acid type A receptor subunit beta3)
- GLI2 (GLI family zinc finger 2)
- GPC1 (glypican 1)
- HDGFL3 (HDGF like 3)
- HEBP1 (heme binding protein 1)
- HLF (HLF transcription factor, PAR bZIP family member)
- HLTF (helicase like transcription factor)
- HSPA13 (heat shock protein family A (Hsp70) member 13)
- IGHM (immunoglobulin heavy constant mu)
- ITGA4 (integrin subunit alpha 4)
- KCNK7 (potassium two pore domain channel subfamily K member 7)
- KLHL21 (kelch like family member 21)
- LOXL1 (lysyl oxidase like 1)
- MAP2K2 (mitogen-activated protein kinase kinase 2)
- MIA2 (MIA SH3 domain ER export factor 2)
- NCR3 (natural cytotoxicity triggering receptor 3)
- NEBL (nebulette)
- NOSIP (nitric oxide synthase interacting protein)
- NUP62 (nucleoporin 62)
- PKP3 (plakophilin 3)
- PMM2 (phosphomannomutase 2)
- POU5F1P4 (POU class 5 homeobox 1 pseudogene 4)
- PTK2B (protein tyrosine kinase 2 beta)
- PTPRJ (protein tyrosine phosphatase receptor type J)
- REEP5 (receptor accessory protein 5)
- SH3BP5 (SH3 domain binding protein 5)
- SMC1A (structural maintenance of chromosomes 1A)
- SYNGR3 (synaptogyrin 3)
- TBC1D1 (TBC1 domain family member 1)
- TFPI (tissue factor pathway inhibitor)
- TLCD3A (TLC domain containing 3A)

Down-regulated or lower (86):
AASDHPPT, ABCC6, ABCC8, ABCD1, ACTB, ACTR5, ADAM5, ADCY1, ADI1, AMD1, ANKRD13C-DT, AOAH, ARAP3, ARL6IP4, ASB1, ATP6V1D, ATRX, BABAM2, BBLN, BCL6, BECN1, CACFD1, CACNG1, CAPN3, CAPNS1,
CAPRIN1, CASP10, CCL22, CCT7, CD47, CD86, CDC14A, CDH18, CES3, CLEC5A, CLUL1, COL1A1, CPSF7, CRYBB1, CXCL2, CYB5B, DAXX, DBP, DDX27, DEGS1, DHX9, DNAJA2, DPM3, DUSP3, DYNLL1,
EID1, ELAVL1, ERG28, FAM162A, FBLN2, FBRS, FLAD1, FOXN1, GABBR1, GAR1, GFI1B, GNG11, GNPAT, GPATCH3, GPD2, GPR161, GRK3, H3-3B, HYOU1, IGFBP3, KIFBP, LBR, LSR, MAPK9, MIF,
MSH6, MYL9, PIP4K2B, POP4, SACK1E, SATB1, ST3GAL5, STAT5B, TIMM17B, TRAPPC6A, WIPF2
